Organism: Homo sapiens
Source: Enrichr library LINCS L1000 Chem Pert
Set type: genes differentially expressed after treatment with a drug or compound
Resource: https://clue.io/

Up-regulated or higher (34):
- AAK1 (AP2 associated kinase 1)
- ABCA1 (ATP binding cassette subfamily A member 1)
- ADH5 (alcohol dehydrogenase 5 (class III), chi polypeptide)
- AKR7A3 (aldo-keto reductase family 7 member A3)
- AMACR (alpha-methylacyl-CoA racemase)
- ASRGL1 (asparaginase and isoaspartyl peptidase 1)
- ATP6V1E1 (ATPase H+ transporting V1 subunit E1)
- AURKA (aurora kinase A)
- BHLHE40 (basic helix-loop-helix family member e40)
- BUB1 (BUB1 mitotic checkpoint serine/threonine kinase)
- CALM1 (calmodulin 1)
- CDHR1 (cadherin related family member 1)
- CLTB (clathrin light chain B)
- CYP2W1 (cytochrome P450 family 2 subfamily W member 1)
- EIF4B (eukaryotic translation initiation factor 4B)
- ELK4 (ETS transcription factor ELK4)
- ERLIN1 (ER lipid raft associated 1)
- FBXO9 (F-box protein 9)
- FDFT1 (farnesyl-diphosphate farnesyltransferase 1)
- FERMT2 (FERM domain containing kindlin 2)
- HNRNPH2 (heterogeneous nuclear ribonucleoprotein H2)
- HSPA1A (heat shock protein family A (Hsp70) member 1A)
- KCND3 (potassium voltage-gated channel subfamily D member 3)
- METTL4 (methyltransferase 4, N6-adenosine)
- MFNG (MFNG O-fucosylpeptide 3-beta-N-acetylglucosaminyltransferase)
- NPRL2 (NPR2 like, GATOR1 complex subunit)
- NUP133 (nucleoporin 133)
- RPAP1 (RNA polymerase II associated protein 1)
- SMNDC1 (survival motor neuron domain containing 1)
- SPAG7 (sperm associated antigen 7)
- USP14 (ubiquitin specific peptidase 14)
- ZSCAN5A (zinc finger and SCAN domain containing 5A)
- ZSWIM1 (zinc finger SWIM-type containing 1)
- ZWINT (ZW10 interacting kinetochore protein)

Down-regulated or lower (14):
AGPAT1 ALOX5AP AP3S2 ASB8 ATG12 ATP9A CASP1 CD7 CHRDL1 GGCX GNB5 PAK4 PPP1R14B WASHC3

Set: CPC013 MCF7 24H-BRD-K22096725-10.0
